benfluorex-2621
Homo sapiens, Enrichr library Old CMAP

Set type: genes differentially expressed after treatment with a drug or compound
Resource: http://www.broadinstitute.org/cmap/

Up-regulated or higher (100):
AAK1, ALDH4A1, ATF3, BBC3, BCL2L10, BMP8A, BORCS6, C5AR1, CCR2, CDC42BPA, CEACAM7, CFAP410, CFAP45, CHAC1, CHI3L2, CSF1, CSF2RA, CTNND2, DDIT3, DDIT4, DDR1-DT, DIO2, DLC1, EHBP1L1, ERG28,
FADS2, FAM30A, FGF4, FXR2, GAD1, HERC5, HIRA, HMOX1, ICAM1, IER2, IFIT1, IFT54, INHBE, INTS1, IRF1, ITPR1, JUN, KCND3, KCNJ1, KLF4, KLF7, LILRA1, LOC399491, LPAR3, MAFF,
MARK4, MFAP3L, MGAT2, MGC12488, NDST1, NEDD9, NHLH1, NPR1, NR4A2, OASL, OGFR, OSBPL10, PIP, PMAIP1, PMS2P2, POFUT1, POMT2, PPP4R4, PQBP1, PRB1, PRG3, PRKCE, PTGDS, PTPRU, PXDC1,
RABEP2, RBM3, RELB, RGS10, RND1, RREB1, SCAI, SLC52A1, SLC7A1, SPTAN1, SRCAP, TAOK2, TFAP4, TLE2, TNFAIP2, TNFAIP3, TRGV5, TRIB3, TSC2, UBXN1, USP34, VEGFA, ZCCHC24, ZNF609, ZNF862

Down-regulated or lower (100):
ABCA11P, ACAD10, ACSF2, AFF4, ANKRD40, AP1AR, BCORL1, C19orf73, CABYR, CAPN5, CDK20, CDK9, CEP97, CLCN5, CLDN15, CLDND1, CTDP1, CWC25, CYP17A1, CYP26A1, DBP, DYSF, EFNA3, EHD3, EMID1,
EPPK1, EXD3, FBXO31, FER, FGF23, FKBP10, FMOD, FOXRED2, GDAP1, GEMIN8, GNA13, GPX2, GTF2H4, GTF2I, INKA2, IPO8, KIF13B, LAMB1, LHX6, LIG4, LIN7A, LINC01963, LOC100287025, LOC100288007, LOC51152,
LOC729991, LOC80054, LY6G6C, MAB21L4, MAP3K20, MBTPS2, METTL16, NCAM2, NEO1, NIPAL2, NKX3-2, NOCT, NPM3, PADI1, PAM16, PARD6B, PLPP2, PODXL2, PPP4R3B, PRICKLE3, RAB8B, RASA2, RBM41, RNF146, RPAP1,
RPL13P5, SCN1B, SCYL2, SDC3, SIRT6, SLC4A8, SLC8B1, SOX12, SOX3, STK16, TAF15, TBC1D17, TBL3, TCHH, UBQLN4, WARS2, WDR25, ZDHHC14, ZNF428, ZNF510, ZNF557, ZNF574, ZNF586, ZNF668, ZNF767P
